Mir-155 Pax5 Enable Terminal GSE61425 2
Mus musculus, Enrichr library RNAseq Automatic GEO Signatures Mouse

Study: GSE61425
Set type: genes differentially expressed between conditions of a GEO RNA-seq study

Up-regulated or higher (250):
AC125149.3, Cfap43, Cd68, Bcl2a1d, Ccnd2, Fam131a, Rassf4, Dapk2, Malt1, Ogfrl1, Myl12b, Dse, Nfam1, Ddx60, Slc12a9, Serpinb9, Socs3, Trip6, Ppard, Papss2, Erlin1, Oat, Peli1, Xaf1, Oasl1,
St14, Cish, Stat2, Dtx3l, Vash1, Arid3b, Neurl3, P2ry13, Mthfr, Smim3, Stat5b, Polm, Tcf7l1, Bcl2a1b, Ifit1, Lmo2, 1600014C10Rik, Havcr1, Tnfaip3, Rasa4, Tifa, Rnf167, Ctnnal1, Prox2, Hexb,
Znfx1, Usp18, Agbl5, Aldoc, Dhx57, Nfkbiz, Oasl2, Oas3, Tubb2b, Fcgr2b, Slc7a3, Zfp629, Sft2d2, Anxa2, Aff3, Ifit2, Herc3, S100a11, Tmcc3, Sema7a, Carmil1, Dennd5a, Efcab14, Fcgr4, Dact3,
Herc6, Auh, Naip6, Plcd3, Akt3, Pstpip1, Ttc9c, Tmem131, Gprasp2, Tes, Sirpa, Rigi, Slc31a2, Plscr1, Etv5, Tubb6, Ido1, Oas1g, Sema4a, Plekha6, Cyfip1, Plbd1, Cntnap1, Ncf1, Gns,
Tbc1d31, Tspan33, Flt3, Cd300lf, Septin3, Pgm2l1, Il6ra, Cd36, Crhbp, Ptger4, Entpd1, Vegfa, Cd200, Atp10d, Rnf114, Zkscan17, Ppp1r16b, Lacc1, Lrrc25, Irf7, Marchf3, Cd38, Zbp1, Etv6, P2ry10b,
Kctd14, 1110032F04Rik, Ido2, Dnmt3c, Zbtb18, Nid1, Phf11a, Csf2rb2, Dhx58, Ncf2, Ifitm3, Sp140l2, Cfp, Cabp4, Tor3a, Sppl2a, Cflar, Plxnb2, Plekhb2, Basp1, Il6, Rab27a, Asns, Iqgap3, Gatm,
Trim35, Bach2, Nod2, Kif3b, Ccl22, Sp140, Spi1, Gbp5, Tnip3, Pck2, Tmem64, Naip2, Abca5, Smpd3, Dip2b, Fcrl5, Serpinb6b, Traf1, Hs6st1, Tmem255a, Slamf1, Ifi213, Rnf43, Psap, Ticam1,
Cxcr4, Ccrl2, Nectin1, Wdfy1, Aldoa, Il10ra, Nupr1, Kalrn, Map3k9, Pik3ap1, Sp110-ps1, Acod1, Tet1, Cd80, Rsad2, Acot11, Pik3r5, Ifih1, Axl, Ube2l6, Oas2, Pmaip1, Usp3, Oas1a, Csprs,
Sh3glb1, Srl, Rnf40, Xkrx, Gypc, Slco4a1, Lurap1, Slc17a9, Ccr7, Ccl5, Sp140l1, Pkib, Isg15, Ccdc6, Ca2, Sipa1l1, Ankrd37, Stat5a, Csf2rb, Gpr157, Anxa7, Depdc5, Jak2, Sh3rf1, Nlrc4,
Aig1, Mbp, Card11, Phf11b, Agpat4, Nfkbia, Epsti1, Rtp4, Arhgef3, Nrp2, Bloc1s6, Cdkn1b, S1pr3, Slc30a4, Tdrd7, Tgif2-ps2, Ralgapa2, Atp8b4, Rasgrp3, Lrp1, Arid5a, Aqp9, Il1rn, Pla1a, Casp9

Down-regulated or lower (250):
Fkbp11, Igkv6-23, Tbc1d30, Dusp10, Manea, Cd28, Gpatch4, Il6st, Parm1, Cacna1e, Mat2a, Gcsam, Ube4a, Hemgn, Igkv6-25, Rflnb, Txndc5, B3gnt7, Ighg1, Calm2, Trak2, Inpp5d, Srp54b, Pygm, Dnajc11,
Wdr26, Hs3st1, Nsun2, Nol6, Hnrnpu, Eny2, Igkv4-57-1, Sbk1, Nucleolin, Srrt, Xbp1, Dpy19l1, Icam2, Ppid, Ms4a1, Cd96, Xrcc5, Ctla4, Sdc4, Jchain, Eif5a, Nedd9, Slbp, Kctd12, Klc1,
Ighg3, Arpp21, Slc23a2, Lrrc32, Cst7, Arl5c, Endou, Cse1l, Rrp15, Enpp6, Nifk, Adgre5, Polr1b, Otud6b, Ptgs1, Nop56, Mfsd6, Eif4a1, Tnfrsf26, Sema4b, Gprin3, Rap1a, Tsr2, Zfp704, Fam177a,
Camsap1, Slamf6, Tmem108, Hpgds, Lax1, Gstp1, STRA13, Eftud2, Srsf3, Zfp541, Pcna, Hmgn2, Gnaz, Tmem26, Utp20, Stmn1, Shmt1, Zfp966, Ctsc, Mylk, Tra2b, Ppp1cb, Cwf19l1, Naa40, Brpf3,
Homer2, Srsf2, Srp54a, Plekhm2, Gpatch2, Kras, Dad1, Kcng2, Rasa3, Tacc2, Nr3c1, Tardbp, Rrm2, Erg, Itpkb, Oxct1, Nol4l, Vwa5b1, Dgcr8, Lmo7, Snrnp25, Hnrnpf, Nedd4, L3mbtl2, Igkv5-39,
Cenps, Igf2bp3, Zmynd19, Prpf31, Zfp973, Ighv1-61, Trmt6, Ighd, Rgs16, Tec, Nop2, Smarca2, Dhx9, Bzw1, Egfl7, Dnase1l3, Akap8, Dnaja1, Zfp521, Srsf7, Ets1, Sfpq, Dipk1a, Il2rb, Erh,
Ahsa1, Tuba4a, Cpeb3, Heatr3, Pon3, Hnrnpab, Xylt2, Ftsj3, Nop58, Dkc1, Lamb3, Urb1, Tomm5, Adam10, Trp53inp1, Capn5, P2rx3, Igkv14-126, Edem3, Vrk2, Calm1, Nab1, Trib1, Gnl3, Eme2,
Sfn, Kcnb1, Rell1, Bcl6, Socs2, Smu1, Eaf2, Thy1, Sla2, Pdcd1lg2, Igkv6-17, Ebna1bp2, Srgap3, Ackr2, B4galt1, Kynu, Fbl, Septin9, Tnf, Cnbp, Elp1, Ccpg1, Gm10076, Smad3, Itga4,
Rcsd1, Gtf3c6, Tlk1, Klhdc2, Phlpp1, Polr3h, Pros1, Nlrc3, mt-Cytb, Zfp831, Il4ra, Gm7332, Ryr2, Srsf6, Gpr65, Xylt1, Rasgrp2, Hif1a, Hmgb1, Ell2, Man2a1, Polr1g, Atosa, Il9r, Slc43a2,
Jag2, Snrpd3, Serinc5, Pdrg1, Tram2, Isoc2a, Rasd1, Dok2, Heatr1, Selenop, Pde2a, Ccne2, Tm6sf1, Ttll9, Polr2a, Camk2a, Igkv4-50, Klf13, Atp1b3, Rnf187, Pole2, Igkv3-2, Selenot, Nme1, Tsr1
